BAZ2A
Homo sapiens, CM4AI KOLF21J CRISPRi Gene Perturbation Atlas, Harmonizome

Up-regulated genes (199):
WT1, CDH10, KLK10, BCO1, MKRN3, RALGDS, HCRTR1, TTN, JAML, CHRNA10, LMOD2, TLX2, NXPE4, GRIK5, KLK4, AFM, PCDHAC1, RINL, CISH, TERB1, CLCA1, GDPD4, SNTB1, TAS1R1, LSM11,
ASB5, IER5L, HECTD1, TMPRSS11E, TSKS, ZG16, TINF2, LRRC27, FGD5, MAP3K7CL, GFI1, ITK, TARP, NFAM1, TMPPE, TPPP3, CFAP141, TBPL2, CFB, WFDC10A, KRT15, CLXN, MAS1, P3H1, OOSP3,
KNL1, GLS2, AMBRA1, EBF4, DEPP1, UTP3, CAMK2A, PCDHGA3, PAX9, XKR3, BRCA1, TMPRSS15, GYS2, CLRN1, RPS6KB1, ACOT12, LIAS, FAM107A, OR52N5, TUBE1, STYXL2, TEX38, GPR21, HHIPL2, RASGRP3,
CCR8, GATA2, SLC45A2, PLET1, ANGPTL8, ADD3, LY6H, MYH13, GREP1, FAM163A, ZPLD1, JCHAIN, NRGN, ZNF831, CD34, GPR132, FBXO39, CGB5, TEKTL1, HLA-G, PF4V1, C10orf90, ITPKA, EXOC1L, TMEM238,
UNC45B, MT1G, IRF8, SRPX2, SEPTIN6, RTN2, SMIM38, VSIR, GNG5B, EXOC3L4, OIT3, ELN, CYP2J2, MISP, GLIPR1, DLL4, C19orf44, GFAP, PTOV1, PKD2L1, NKX3-1, TAOK2, SYT15, HBA2, PIWIL1,
UBXN10, POLR1G, CLDN9, CNGB1, TTLL2, DQX1, NPIPB8, SIAH1, ACKR5, SELL, SPACA6, RANBP3L, ANXA10, ZNF579, HSCB, EDDM3A, CD3E, RBM45, PSG3, C1QTNF1, CPB1, PGAP1, GATAD2A, PENK, OR6J1,
PRR4, PRSS41, WFDC9, ROBO4, IL5, PPP2R5D, CRYBA1, STRIT1, NYAP2, C11orf91, MT1H, DTWD1, GAL3ST3, ADGRG3, DUXB, LRIT1, FGF7, WDR97, CALML3, LACTB2, LYL1, GRIA2, UCN3, BBLN, ABHD5,
BSX, CBS, TMPRSS3, CEP295NL, ALAS2, DDC, CHORDC1, LURAP1L, TRIM31, GPR17, OR8D4, NOL11, GPR150, C1QTNF8, DNAJB13, CCDC87, SCN10A, LYPD5, TMEM204, PRAP1, YBEY, ADH4, KRTAP5-11, SLC22A9
